# GSE216326 2 V 0 SULODEXIDE MOUSE

Organism: Mus musculus
Source: Enrichr library RummaGEO DrugPerturbations 2025
Set type: genes differentially expressed after treatment with a drug or compound
Resource: https://rummageo.com/

Up-regulated or higher (628):
Pip4p2 Ncoa5 Hebp2 Mpp1 Arf6 Gpx7 H1f5 Bysl Cd63 Cd300c Mapkapk3 Pdlim7 Ptp4a3 Sgpl1 Prkca Akr1a1 Rela Tcf19 Mapkapk2 Mapk13 C1qtnf6 Jpt1 Ankrd40 Cldn1 Ccdc180
Exoc6b Map3k1 Sinhcaf Aph1b Aen Saxo5 Vps26c Dnah5 Rpl13 Cdc23 Rhbdf2 Smox Comtd1 Ajuba Glrx5 Coro1c Rps2 Tecta Ppp1r14b Lamtor2 Uap1l1 Ccdc136 Prr11 Praf2 Chrm3
Mapk3 Crip2 Plin3 Trim28 Ngfr Vash2 Sorbs2 Tsc22d4 Marveld3 Ap1s1 Lmna Eif2d Arhgap11a Krt18 Prss8 Mark1 Cept1 Itih5 Ptbp1 Tsen54 Cttn H1f2 Krt8 Plekha1 Pigt
Usp20 Pes1 Myo7b Cdkn2c Kars1 Cdkn1a Mgat4b Wwc2 Esd Mettl13 Cdh23 Glrx3 Zfp202 Rps19 H3-3B Myo18b Map4 Tuba1c Ctnnd1 Bbln Slc35c1 Abhd5 Spats2 Tpm4 Ctps1
Ccng1 Trp53 Osgin1 Cul7 Fosl1 Cd164l2 Mpzl1 Rhbdf1 Dscaml1 Rpl8 Birc5 Snrpc Rnf10 Gtpbp1 Reep5 Rflnb Grk2 Tmem276 Lemd2 Tatdn2 Dnah1 Lrrc41 Gprin2 Hcn2 Dlgap4
Aqp8 Htatip2 Nfe2l2 Pitpnm3 Dynll1 Ankdd1b Evpl Armc5 Rnpep Cd151 Crmp1 Csnk1g1 Rbpms Smyd5 Optc Pik3ap1 Spata20 Alg3 Pld3 Tpi1 Hid1 Urm1 Mib2 Cnksr1 Tpm1
Maz Stom Wdr6 Dusp8 Egln3 Clta Spon2 Psmg4 Tfe3 Tctn3 Kctd10 Setd7 Tnfrsf10b Ercc3 Plekhg2 Spsb3 Chd1l Ppp1r3f Meltf Scamp5 Rack1 Rplp0 Slc6a8 Cdk1 Lin37
Smad3 Ap2a2 Ruvbl2 Hacl2 Trim71 Sesn2 Slc25a41 Smim36 Ubxn10 Rasal1 Llgl1 Wsb2 Pierce1 Tcof1 Slc18a1 Bmal1 Mybbp1a Atp2b2 Npdc1 Phlda3 Ets2 Maea Chka Ube2v1 Bcl7b
Cimip2b Pwp2 Chmp6 Zfp668 Mad2l2 Lamc1 Triobp Fth1 Gnb1 Anapc5 Fam20a Tubb2a Pakap Itm2c Ncln Polr2m Krt17 Smagp Wdr72 Nanos1 Tmem160 Slc22a13 Rcan3 Ccnb1 Aplnr
Pard6b Foxm1 Map3k11 Smoc2 Pafah1b2 Tceal5 Eda2r Efna4 Vars1 Epn1 Map4k4 Fndc5 Aaas Hexa Mtmr11 Grk5 Flot1 Robo1 Cxcl17 Meox1 Ppp2cb Blvrb Faap20 Nid1 Ano10
Ppp1r12c Emilin1 Saxo2 Med9 Raf1 Dhx34 Ppp1ca Tkt Pnpla3 Fut2 Samd4 Snorc Txnrd1 Akt1s1 Fam131c Anxa2 Sorcs3 Cdkn3 Rchy1 Limk2 Plin2 Ccnd1 Rnf166 Dlx1 Timm50
Nos3 Rnf144a Wwtr1 Synpo Tmem62 Nxph4 Tprg1l Zfp90 Tmem43 Apoa4 Sgcd Vxn Rasl10a Mark2 Otud1 Git1 Dpf2 FTL Rundc3a Rpl19 Ephx1 Sys1 Gzmm Neurl1b Nup62
Fam50b Rpsa Tgm2 Cnksr3 Krt23 Rplp1 Vps35l Med28 Telo2 Nfyb Prune1 Pkmyt1 Dbndd2 Cant1 Sppl3 Isyna1 Rps15a Rnd2 Zfp750 Esyt1 Nt5c3b Gnai2 Entpd5 Trappc6a Ankrd13b
Cystm1 Atp6v1b2 Fkbp10 Prmt1 Bcl2l1 Prph Tubb4a Pef1 Txnl4a Kdf1 Puf60 Poldip3 Prcc Lrp10 Nt5c2 Rgs8 Atp6v0e2 Apbb1 Wls Gramd4 Ttll12 Hfe Emc10 Acsm4 Taf1c
Flna Csrp1 Ddit4l Slc24a1 Jund Snrpn Zfp385a Rab40c Sema6b Fkbp1a Tmem115 Lzts2 Sqstm1 Kif22 Rhob Ube2u Rbp1 Pin1 Kif1a Ndrg1 Tinag Cbarp Dtx4 Plvap Inka2
Cimip5 Unc45a Hspbp1 Eif6 Tnfrsf1a Fen1 Map3k6 Ptgfrn Calm3 Adam15 Tnip1 Arhgdia Radx Nenf Clcf1 Hrct1 Samm50 Ppard Cc2d1a Dhrs9 Ppp1r12b Pacrg Alg9 Nedd4l Klhdc2
Cdc34 Abcc5 Ywhah Scn1b Grina Homer3 Zmat3 Atp5if1 Fndc10 Mab21l3 Rps6ka4 Areg Rtn3 Grwd1 Tubb4b Slc48a1 Ccdc120 Fjx1 Ptpa Ube2k Ppp2r1a Pigs Vcf1 Qrsl1 Mdh2
Slc25a39 Hmgn1 Tubgcp2 Slc44a3 Tjap1 Polr1e Mrpl50 Gdap2 Nr1d1 Gipc1 Mapk7 Pgd Hs3st6 Spg21 Corin Pcgf2 Rab11fip5 Ncdn Cyb561 Asrgl1 Thra Enc1 Vtcn1 Prmt2 Sccpdh
Lat2 Bcl2l11 Ctsd Cs S100a10 Wnt7b Aspn Slc68a1 Frmd8 Abhd4 Rhou Lif Afp Tnfrsf19 Lrrc59 Cox6a1 Tjp2 Rpusd1 Nob1 Ethe1 Leprot Col7a1 Nrg1 Mcm7 Myh9
Gtse1 Map1s Sf3b3 Aldh1b1 Eif3d Ppcs Phc1 Gm2a Lig1 Map3k9 Plxna1 B4galt2 Ehmt2 Dennd2b Snrpa1 Id1 Maged2 Dgkz Abcc4 Wdr1 Morc4 Anxa5 Sptan1 Prpf19 Lgals1
Pus1 Vps51 Amz2 Adrb2 Tbrg1 Igf2bp3 Impdh1 Gpx4 Anapc2 Col3a1 Slc35h1 Pnck Abhd17a Tmx2 Diablo Slc16a1 Id3 Pkp1 Ubxn1 Clmp Nphp4 Frmd6 Tuba1b Hilpda Tmem109
Noc2l ZNF205 Plrg1 Nudt18 Limk1 Spire2 Ca6 Cdca3 Gga1 Slc8a2 Ca2 Rhoc Crisp2 Ptpn9 Nudt9 Ints1 Get3 Cdc42se1 Prpsap1 Slc1a5 Rap2b Itgb6 ZNF384 Prmt7 Rbpjl
Cherp Gpc3 Gaa Srgap2 Phb1 Ctdnep1 Rrp15 Cdk9 Kbtbd13 Rab34 Ctbp1 Cbr1 Dnali1 Ina Bcam Rbbp8nl Nbdy Bsg Clpx Naalad2 Ptpn6 Amot Arid3b ZNF688 Tm4sf4
Pgam1 Bub1b Elp5 Kti12 Blcap Prkab2 Ttf2 Fzd1 Trim32 Dusp6 Nelfb Rps5 Pgm1 Tnrc18 Smyd2 Pea15a Arf1 Dip2a Pde5a Btg3 Atp13a2 Clptm1 Trim8 Itgb5 Gas6
Rab3d Ptpn23 Pycr2 Gclc Klf6 Pcif1 Caskin2 Septin11 Syt12 Cenpt Stoml1 Cdipt Nkiras2 Kat5 Slc34a2 Mvp Larp6 Pkn1 Disp1 Strn4 Nkx3-1 Bcor Smim17 Mast2 Psmd8
Gas7 Tbc1d10b Eif3f

Down-regulated or lower (678):
A1cf, Aagab, Aars1, Aass, Abat, Abcb10, Abcc6, Abcd4, Abhd14b, Abhd17b, Abhd18, Acadl, Acadsb, Acat1, Acsf2, Acsm1, Acsm3, Acsm5, Acyp1, Adap2, Adgra3, Adh7, Adhfe1, Adk, Adra1d,
Adrb3, Adtrp, Afg3l2, Afmid, Agtpbp1, Agxt2, Ahcy, Ak3, Akap8, Aldh6a1, Aldh8a1, Aldh9a1, Als2cl, Amt, Angptl3, Ankrd33b, Anks4b, Ano5, Apmap, Apoa1, Aqp11, Aqp9, Por, Arglu1, Arl1,
Arl13b, Arl6ip1, Asl, Aspa, Aspdh, Atad1, Atg10, Atg4d, Atp11c, Atrnl1, Atxn7, Atxn7l3b, Azin1, Azin2, B3galnt2, B4galnt3, B4gat1, Baat, Bcl7a, Blmh, Bnip2, Bnip3, Bphl, Braf, Brca2,
C1galt1c1, C1rl, C8b, Ca14, Ca5a, Cab39l, Cables2, Cacna1d, Cadps2, Calhm4, Camk2n1, Cant1, Capn8, Ca3, Casd1, Cask, Cbx5, Ccdc47, Ccpg1, Ccs, Cd302, Cdadc1, Cdc50a, Cdip1, Cdk18,
Cdo1, Cebpa, Cebpg, CES3, Cfh, Chac2, Chchd3, Chmp1b, Chn2, Chrd, Cish, Clcc1, Clcn2, Clcn4, Cldn2, Clk1, Cmbl, Cmtr1, Cnot12, Cnot8, Cnpy2, Coa7, Coasy, Col27a1, Cops3,
Cped1, Cpn2, Cpped1, Cpt1a, Crip2, Crybg3, Csnk2a1, Cspp1, Ctcfl, Scp2, Cxcl12, Cyp19a1, Cyp27a1, Cyp2e1, Cyp2r1, Cyp4v3, Cyp7a1, Dalrd3, Dbp, Dbt, Dcaf17, Dcdc2b, Dclk3, Ddx42, Decr2,
Derl3, Dgat2, Dhdh, Dhfr, Dhrs11, Dhtkd1, Dhx16, Dio1, Dmgdh, Dna2, Dnajc1, Dnajc14, Dnajc3, Dnase2b, Dock5, Dop1b, Dpm1, Dpp4, Dpyd, Dpys, Dram2, Dusp11, Dynll2, Ece1, Eif2ak1,
Eif3j1, Eif4b, Eif4e2, Eif4ebp3, Elac1, Eml5, Enpp2, Hlf, Ephx2, Eprs1, Ergic2, Etfbkmt, Etfrf1, Etnk2, Exd1, Extl1, F13b, F7, F9, Fads6, Fahd1, Fam114a1, Fam184a, Fam241a, Fam8a1,
Farp2, Farsb, Fastkd1, Fbxo3, Fbxo31, Fbxo9, Fcho2, Fev, Fgd4, Fgf1, Fgfr4, Fggy, Fn3k, Fnbp4, Ftcd, Rufy3, Fyco1, Fzd8, Galnt4, Gba2, Gcgr, Gfm2, Gfra1, Ggcx, Ggt6, Ghrl,
Glrx2, Glt1d1, Gltpd2, Glul, Gne, Gnmt, Golt1a, Gorasp1, Gpat4, Gpld1, Gpr146, Gpr155, Gpr180, Gpr62, Gprc5c, Gramd1c, Gstk1, Gstz1, Gtf3c2, Hao1, Hdac1, Hdhd3, Heatr3, Hectd3, Helb,
Hemk2, Hes6, Hexim1, Hgfac, Hgsnat, Hibadh, Hmgn5, Hmox2, Hnmt, Hnrnpa3, Hnrnpdl, Hnrnph2, Homer2, Hook3, Hopx, Hpd, Hsd17b8, Hsd3b7, Hspb6, Hykk, Iah1, Ido2, Iffo1, IFI27L2, Igf1,
Igfals, Igfbp4, Igfbp5, Igip, Ikbkb, Il15ra, Il1rap, Inhbc, Ints8, Iqgap2, Irf2, Irx1, Isy1, Itih1, Itpr2, Ivd, Iyd, Izumo4, Jmjd4, Jmjd8, Kat2b, Kcnab2, Kcnn2, Kdm1b, Kifbp,
Klhl2, Klkb1, Kynu, L2hgdh, L3hypdh, Lactb, Lama3, Lamp2, Larp1b, Lclat1, Ldhd, Leng8, Letmd1, Lgals8, Lgr4, Lhpp, Lifr, Lims2, Lin7a, Lipc, Lmbrd1, Lpgat1, Lrit1, Lrit2, Lrp3,
Lrpprc, Lrrc3, Lsm6, Luc7l2, Lypla1, Lyrm7, Lzts3, Magt1, Man1a, Man2a1, Manea, Map2k3, Gck, Gckr, Masp2, Mast3, Mat1a, Mblac2, Mbnl1, Mccc2, Mcm10, Mcur1, Med8, Metap1d, Mettl17,
Mettl26, Mfap3l, Mfhas1, Mgll, Mgrn1, Mif4gd, Mims2, Mipep, Mlxipl, Mmp19, Mmut, Mob4, Mosmo, Mpdz, Mplkip, Mpnd, Mpv17l, Mpzl2, Mrpl49, Mrs2, Mterf3, Mtfp1, Mtr, Mtss1, Mxi1,
Mycbp2, Myo1b, Myo6, Myorg, N4bp2, N4bp2l1, Nars2, Nasp, Ndfip1, Ndrg2, Ndufaf1, Ndufaf4, Necab1, Nelfcd, Nfib, Ngef, Nkap, Nmrk1, Nnmt, Notum, Nox4, Nr1d2, Nr1h4, Nr1i3, Nrbp2,
Nucks1, Nxt2, Oat, Ociad2, Odad3, Ogt, Ola1, Olfml1, Optn, Or52h1, Orc3, Ormdl1, Osbpl1a, Osbpl2, Otc, P2ry1, Pabpn1, Pah, Pank1, pc, Pcca, Pccb, Pced1a, Pck1, Pcmtd1,
Pcmtd2, Pcnp, Pcsk4, Pcyt2, Pdcd4, Pdcd6, Pde3b, Pde9a, Pdilt, Pdk1, Pdk2, Pdxdc1, Pdxk, Pdzk1, Peds1, Peli2, Per2, Per3, Pex7, Pfkfb1, Pgghg, Phf20l1, Phlda1, Phyhd1, Pick1,
Pid1, Pigbos1, Pigr, Pik3r1, Pipox, Pitpnb, Plbd1, Plcg1, Plk5, Plscr2, Pm20d1, Pmm2, Pnn, Pon1, Ppa2, Ppm1k, Ppm1l, Ppp2r3a, Prob1, Proc, Prodh, Proz, Prr16, Prxl2a, Psmb11,
Psmd1, Ptdss1, Ptgr2, Ptgr3, Ptk2b, Pts, Rab14, Rab24, Rabgap1l, Rag2, Ranbp3l, Rap2a, Rarres1, Rassf3, Rbbp4, Rbbp9, Rbl2, Rbm25, Reep3, REN, Reps2, Rgl3, Rgn, Rhbdd2, Rhot2,
Rilp, Rmdn1, Rmi1, Rnf103, Rnf13, Rnf152, Rprd1a, Rsbn1, Rsrc1, S1pr5, Saa4, Sacm1l, Sanbr, Scara5, Scnn1a, Scrn3, Sdc2, Sdr42e1, Sdr9c7, Sdsl, Sec62, Selenoo, Selenot, Sema4g, Sepsecs,
Serpina12, Serpind1, Serpinf1, Setmar, Sfxn2, Sfxn5, Sgpp1, Sh3bgrl2, Skic2, Slc10a1, Slc12a2, Slc12a7, Slc13a2, Slc16a10, Slc17a2, Slc17a3, Slc17a5, Slc1a2, Slc25a13, Slc25a37, Slc25a45, Slc26a1, Slc27a2, Slc2a5, Slc30a1,
Slc30a2, Slc30a9, Slc31a1, Slc35a3, Slc35e3, Slc38a4, Slc39a14, Slc39a8, Slc43a1, Slc6a9, Slc7a2, SLCO1B3, Slco2b1, Sltm, Smarcd2, Smc5, Smim10l1, Sned1, Sntg2, Snx14, Snx25, Spag7, Spata1, Spc24, Spop,
Sptbn2, Sra1, Srd5a1, Srgap3, Srp72, Srrt, Srsf1, Srsf11, Srsf6, St13, St3gal3, St3gal4, St6galnac6, Steep1, Stimate, Stk4, Stx17, Suclg2, Sugct, Sult1b1, Suox, Susd4, Syne2, Sytl1, Tacc1,
Taf15, Tango2, Tbc1d13, Tcaim, Tdo2, Tedc2, Tef, Tet2, Thrb, Tiam2, Timm44, Timm9, Tk1, Tlcd1, Tle2, Tlr5, Tmed1, Tmed5, Tmem178b, Tmem19, Tmem220, Tmem25, Tmem260, Tmem69, Tmtc2,
Tmx4, Tomt, Top1, Tpst1, Trappc11, Trim65, Trmt1l, Trp53inp2, Tshz1, Tspan12, Tspyl4, Ttbk2, Ttc38, Ttc39b, Ttc39c, Txndc15, Ubp1, Ubr2, Ufsp2, Ugt3a1, Ulk2, Umad1, Upb1, Upf3b, Upp2,
Urad, Uri1, Ushbp1, Usp2, Vegfa, Vps37a, Whamm, Xbp1, Xrn1, Xylb, Xylt2, Yipf6, Ypel1, Zbtb33, Zbtb8os, Zcchc24, Zcchc7, Zcrb1, Zfand4, Zfc3h1, Zfp318, Zfp329, Zfp385b, Zfp445, Zfyve21,
Zkscan7, Zscan26

Study: GSE216326
